# LJP007 PC3 24H-CGP-60474-10

Organism: Homo sapiens
Source: Enrichr library LINCS L1000 Chem Pert
Set type: genes differentially expressed after treatment with a drug or compound
Resource: https://clue.io/

Up-regulated or higher (122):
IL1R1 IFI30 HSP90B1 LRRC17 SYNGR3 MCCC2 COL1A1 OSBPL8 TXNIP ATP2B1 PRKAR2B ATP2C1 FGFR3 SCARB2 RARRES2 IGFBP3 QPCT MAOA CALD1 HOMER2 COBLL1 DCTD GRN FHL1 ZBTB38
SLC6A8 TCTN1 SEL1L3 LTBP1 ECM1 MAN2B1 TCF4 GPM6A GNS CYP4B1 GFUS STC1 SERPINA3 ZNF331 BLNK IFITM1 DLX2 CCT2 CADM1 SERPINA5 NR4A2 IL7R ENO2 DMTF1 RAI2
SLC39A8 PSAP TIMP3 KLF9 CDH6 ADD3 NEBL AAMDC AKR1C2 TUSC3 RBP1 VTCN1 AQP1 ADH1B TMBIM6 DNAJC6 TPM4 ISCA1 GPNMB COL11A1 RUBCNL LAPTM4B TMEM47 NUCB1 ENO1
LEF1 ALDOC SELENOP IL6ST CLU NME4 PTGS1 XIST HEXB DDHD2 NTS EIF5A PRKACB AMFR CPB1 GPX3 TTC3 SERPING1 GLIPR1 DHRS2 SERPINA1 FBLN1 MAN2A1 SERPINE1 SCGB1A1
IGFBP2 H1-2 MMP9 PIK3R1 CKB FOS ALOX5 ESR1 LITAF CPD MAN1A1 CTSS TRBC1 FMO2 TMEM14B TYROBP COLEC12 PRAME GAGE3 TRHDE AKR1C1 RETREG1

Down-regulated or lower (88):
- ACBD3 (acyl-CoA binding domain containing 3)
- ADO (2-aminoethanethiol dioxygenase)
- AHNAK2 (AHNAK nucleoprotein 2)
- ARHGEF3 (Rho guanine nucleotide exchange factor 3)
- ARMCX6 (armadillo repeat containing X-linked 6)
- ASS1 (argininosuccinate synthase 1)
- ATP1B1 (ATPase Na+/K+ transporting subunit beta 1)
- BAG3 (BAG cochaperone 3)
- BLCAP (BLCAP apoptosis inducing factor)
- CCNA2 (cyclin A2)
- CCNB2 (cyclin B2)
- CD24 (CD24 molecule)
- CD55 (CD55 molecule (Cromer blood group))
- CDC25B (cell division cycle 25B)
- CDK1 (cyclin dependent kinase 1)
- CEACAM5 (CEA cell adhesion molecule 5)
- CHORDC1 (cysteine and histidine rich domain containing 1)
- CLTC (clathrin heavy chain)
- CRYBG1 (crystallin beta-gamma domain containing 1)
- DDX3Y (DEAD-box helicase 3 Y-linked)
- DKK1 (dickkopf Wnt signaling pathway inhibitor 1)
- DNAJB1 (DnaJ heat shock protein family (Hsp40) member B1)
- DUSP4 (dual specificity phosphatase 4)
- DUSP6 (dual specificity phosphatase 6)
- DUSP7 (dual specificity phosphatase 7)
- FABP5 (fatty acid binding protein 5)
- FERMT1 (FERM domain containing kindlin 1)
- FOSL1 (FOS like 1, AP-1 transcription factor subunit)
- GDF15 (growth differentiation factor 15)
- GLRX (glutaredoxin)
- GPATCH8 (G-patch domain containing 8)
- GPX2 (glutathione peroxidase 2)
- HOXA10 (homeobox A10)
- HSPA8 (heat shock protein family A (Hsp70) member 8)
- HSPH1 (heat shock protein family H (Hsp110) member 1)
- IER5 (immediate early response 5)
- ITPKB (inositol-trisphosphate 3-kinase B)
- KIF20A (kinesin family member 20A)
- KIF23 (kinesin family member 23)
- KLK10 (kallikrein related peptidase 10)
- KLK11 (kallikrein related peptidase 11)
- KRT15 (keratin 15)
- LDLR (low density lipoprotein receptor)
- MAFF (MAF bZIP transcription factor F)
- MALL (mal, T cell differentiation protein like)
- MUC5B (mucin 5B, oligomeric mucus/gel-forming)
- NAV2 (neuron navigator 2)
- NES (nestin)
- NR2F2 (nuclear receptor subfamily 2 group F member 2)
- NUP62 (nucleoporin 62)
- OXA1L (OXA1L mitochondrial inner membrane insertase)
- PCLAF (PCNA clamp associated factor)
- PCNA (proliferating cell nuclear antigen)
- PDLIM1 (PDZ and LIM domain 1)
- PHLDA2 (pleckstrin homology like domain family A member 2)
- PLPP3 (phospholipid phosphatase 3)
- PNP (purine nucleoside phosphorylase)
- PODXL (podocalyxin like)
- POLE2 (DNA polymerase epsilon 2, accessory subunit)
- PTGER4 (prostaglandin E receptor 4)
- PTPRE (protein tyrosine phosphatase receptor type E)
- PUF60 (poly(U) binding splicing factor 60)
- RAB22A (RAB22A, member RAS oncogene family)
- RAE1 (ribonucleic acid export 1)
- RASA1 (RAS p21 protein activator 1)
- RGS2 (regulator of G protein signaling 2)
- RIN2 (Ras and Rab interactor 2)
- RPS4Y1 (ribosomal protein S4 Y-linked 1)
- S100A9 (S100 calcium binding protein A9)
- SERPINB5 (serpin family B member 5)
- SFN (stratifin)
- SLC16A3 (solute carrier family 16 member 3)
- SLC4A4 (solute carrier family 4 member 4)
- SLC5A3 (solute carrier family 5 member 3)
- SPRR3 (small proline rich protein 3)
- SPRY2 (sprouty RTK signaling antagonist 2)
- TACSTD2 (tumor associated calcium signal transducer 2)
- TCF7L2 (transcription factor 7 like 2)
- TFAP2C (transcription factor AP-2 gamma)
- TIMM9 (translocase of inner mitochondrial membrane 9)
- TM4SF1 (transmembrane 4 L six family member 1)
- TMPRSS4 (transmembrane serine protease 4)
- TRAPPC3 (trafficking protein particle complex subunit 3)
- TSPAN8 (tetraspanin 8)
- TYMS (thymidylate synthetase)
- UBE2C (ubiquitin conjugating enzyme E2 C)
- USP22 (ubiquitin specific peptidase 22)
- WEE1 (WEE1 G2 checkpoint kinase)
